CRCGN015_HEPG2_48H:J09
Homo sapiens, Harmonizome dataset Carcinogenome Chemical Perturbation Carcinogenicity Signatures

ethinyl estradiol 11.03 um perturbation at 48 h in HEPG2 (Carcinogenome)

Set type: small molecule perturbation
Association: gene-small molecule perturbation associations by differential expression of gene following small molecule perturbation
Measurement: gene expression by L1000 assay

Increased expression (11):
- FRS2 (fibroblast growth factor receptor substrate 2)
- LAGE3 (L antigen family member 3)
- ST3GAL5 (ST3 beta-galactoside alpha-2,3-sialyltransferase 5)
- PMM2 (phosphomannomutase 2)
- NCAPD2 (non-SMC condensin I complex subunit D2)
- PLA2G1B (phospholipase A2 group IB)
- FPGS (folylpolyglutamate synthase)
- CEMIP2 (cell migration inducing hyaluronidase 2)
- NUP107 (nucleoporin 107)
- CNOT2 (CCR4-NOT transcription complex subunit 2)
- NNMT (nicotinamide N-methyltransferase)

Decreased expression (12):
S100P AKR7A2 IARS2 DIPK1A AKR7A3 PSMD10 ALDH7A1 TSC22D4 KIF14 GLRX2 INPP1 ZMAT4
